# Oligodendrocytes Lncol1 Suz12 Rnaseq Lncol1 GSE82210 1

Organism: Mus musculus
Source: Enrichr library RNAseq Automatic GEO Signatures Mouse
Set type: genes differentially expressed between conditions of a GEO RNA-seq study

Up-regulated or higher (250):
Mtap Scarb1 Creld2 Kazn Eno1b Gpc3 Efs Myt1 Tagln Vxn Grid1 Rin2 Rassf4 Lcp1 Lima1 Col9a1 Tmem117 Vwa1 Fchsd2 Slitrk3 Gm21596 Ldlr Map2 CR974586.6 Trf Nhsl2
Gabrb3 Stard4 Capn6 Phf10 Zfp949 Gemin4 Fdps Cacna2d2 Tnk2 Rpl35a-ps6 Rpl26 Ina Sema3d Gm42674 Gria3 Tcf4 Mrps7 Ptprn Unc13a Fdft1 Mpeg1 Osgep Dhcr7 Kif21b Rps3a2
Scg2 Slc7a11 Dcc Rps2 Col12a1 Gpr62 Pdp2 Dynll1 Cbln2 Sc5d Insig1 Sox8 Brinp1 Atp7b C4b Peg10 Gabbr1 Kdm1b Srpk3 Syn2 Laptm5 Idi1 Aacs Rftn2 Agap2
S100a6 Pdia4 Tcf12 Fbn1 Nova1 Pcdh15 Gdnf Rac2 Asic1 S100a16 Pcsk2 Elovl6 Prune2 Hmgcs1 Traf4 Mest Nrxn1 Myl9 Galnt17 Csgalnact1 Enc1 Acsl5 Gpm6a C1qtnf5 S100a1
Pid1 Calcrl Ugdh Afap1l2 Gm14150 Snx1 Zbtb20 Lrrn1 Nphp3 Gria2 Flna Ccnl2 Tpt1-ps3 Cyp1b1 Ppfibp1 Lmo4 Clasrp Acly Zfp692 Tmsb4x Acss2 Fcrl2 A930009A15Rik Flnb Grtp1
Plppr1 Acsl3 Sh3d19 Pclo Dll3 Acat2 Col16a1 Gabrg1 Gm6166 Spon1 Gm10243 Atxn2l Sox6 Cd9 Cald1 Irs2 L1cam Gm10600 Mfsd2a Thsd7a Sipa1l2 Thbs1 Nalcn Matn2 Sorbs2
Slitrk5 Psmb5 Dcx Acap3 Cplx1 Serpine2 Tmem72 Dscaml1 Lrp2 Acta2 Nkx2-2 Tpm3-rs7 Tuba1b Rpl35a-ps3 Plat Igsf10 Cnn2 Clcn6 Calr Pknox2 Zdhhc20 Trim67 Vcam1 Zfp264 Mvd
Sqle Hmgcr Kif13a Unc79 Actn1 Pdlim5 B2m Tceal3 Zfhx2 Tle4 Pdia6 Ptprt Hspa8 Syne1 Cp Vwc2 Igf2 Fbn2 Ppp1r3e Col4a1 Bmerb1 Ca8 Cyp51 Lss Srsf3-ps
Itgb8 Cntn3 Tub Brinp3 Ptgds Pop1 Dscam Gm14038 Acsl4 Rfx5 Col11a1 Pla2g3 Msmo1 Tuba1c Nsdhl H2-T24 Rpl35a-ps4 C3 Col9a2 Mapt Septin5 Slc13a3 S100a13 Ptpn14 Gp1bb
Septin8 Rpl35a-ps2 Draxin Gm13414 Neu4 Matn1 Akap12 Serinc5 Ncam1 Adgre1 Stard9 Kpna2 Gm20458 Gfra2 Hsd17b7 Slc4a8 Rps19-ps6 S1pr3 Gm26965 Ank2 Manf Snx22 Cd82 Lims2

Down-regulated or lower (250):
Kif11, Sox13, Smox, Fam107b, Ephb1, Ldlrap1, Smurf1, Fzd8, Col20a1, Plch2, Frmd8, Cnksr3, Frem2, Slit2, Reep5, Tns3, Rras2, Smad7, Panx1, Kirrel3, Rufy3, Inppl1, Bach2, Fam222a, Zfp516,
Tjp2, Atp10b, Lpar1, Gas7, Cerk, Usp22, Cmah, Marchf8, Cadm1, Cemip2, Hjurp, Enpp6, Pop4, Elavl3, Klhl29, Septin11, Bace2, Rtn4, Lars2, Ptprb, Abca2, Mbp, Aplp2, Sparcl1, Sorbs3,
Bloc1s2-ps, Fhl2, Relt, Gm21378, Fem1b, Rell1, Sema6a, Cdk18, Dnaaf9, D430041D05Rik, Abhd4, Hs3st1, Neo1, Gjc2, Tspan2, Eps15, Ywhaq, Pik3r3, Plekhg1, Mob3b, Ubb-ps, Rps2-ps13, Fnbp1, GM15440, Gm3629,
Fam168a, Dip2b, Slc20a2, Rnf122, Gm4366, Slc24a2, Top2a, Ptpn11, Gpi-ps, Plekha1, Tns1, Klf13, Tmtc2, Nkain2, Stx2, Mag, Lamp1, Sez6l, Fbxo32, Chst2, Phc1, Unc5b, Plp1, Hs6st1, Rgs3,
Gltp, Plcg2, Frmd4b, Igfbp3, Gm5835, Nrep, Rgs16, Paip2b, Snn, Arhgef28, Usp6nl, Arhgef7, Abr, 6820431F20Rik, Man1a, Fbxo44, Efnb3, Fgfr2, Aplp1, Gm13889, Gfra1, Carmil1, Ddc, Arpc1b, Cyth1,
Ptpru, Mical3, Hspa2, Reln, Elmod1, Grm7, Cpox, Metrn, Atxn7l3b, Kcnj12, Prickle1, Mpzl1, Coq8b, App, Strn, Tppp, Kndc1, Habp4, Npr2, Map6d1, Lrrc73, Stk39, Itm2a, Slc1a2, Capn5,
5031439G07Rik, Sh3glb1, Gnao1, Gm8399, Gm20784, B630019K06Rik, Ncan, Arf4, Tmem163, Arhgap32, Fhl3, Abl1, Adamts4, Oga, Syt11, Bard1, Gm3375, Gm5828, Sema4d, Nfasc, Rrm2, Cldn11, Zswim6, Islr, Pcna-ps2,
Dcbld2, Rnd2, Tln2, Btbd9, Ldaf1, Rpl9-ps6, Gab1, Bub1b, Sema6d, Tspan4, Rap1gds1, Ank3, Mapk8ip1, Gpr37, Elovl7, Secisbp2l, Ubl3, Lats2, Golga7, Tmem98, Tnc, Epn2, Glo1, Tnfrsf21, Zbtb43,
Cyp46a1, Eno1, Pacs2, Slc44a1, Nedd4l, Myo6, Tmem151a, Gm15459, Gsto1, Plcl2, Eml1, Dmrta1, Ank, Mtus1, Igsf3, Vat1, Epha4, Bace1, Mapre2, Adap1, Man2a2, Sall1, Map4k4, Mki67, Specc1,
Mapre1, S1pr5, Wdfy1, Map1a, Carhsp1, Tgfb2, Frmd4a, Llgl1, Ttyh1, Pla2g7, Mapk3, Map7, Dock6, Acsl1, Jmy, Nav2, Rap2a, Osbpl1a, E130308A19Rik, Tspan9, Cnp, Nckap5, St18, Dynlt1b, Stmn1

Study: GSE82210
